Organism: Homo sapiens
Source: Enrichr library RummaGEO DrugPerturbations 2025
Set type: genes differentially expressed after treatment with a drug or compound
Resource: https://rummageo.com/

Up-regulated or higher (1475):
AAAS, AAR2, AATF, ABCA13, ABCA2, ABCB1, ABCB4, ABCC2, ABCF2, ABHD12, ABHD14B, ABHD16A, ABLIM3, ABRAXAS1, ACOD1, ACOX2, ACP6, ACSS1, ACTN4, ACTR1B, ACTR3B, ADAM22, ADAMTS15, ADAMTS16, ADAMTS2,
ADAMTS7, ADAMTSL1, ADAMTSL4, ADAP1, ADARB1, ADGRL1, ADIPOR2, ADISSP, ADORA1, ADPRHL1, ADSL, AEBP1, AEBP2, AFAP1, AGAP3, AGPAT3, AGPAT5, AGRN, AHCY, AHR, AIF1L, AIM2, AKAP1, AKAP13, AKR1B1,
ALDH1A3, ALDH1L2, ALDH3A2, ALDH3B1, ALDH5A1, ALDH6A1, ALG3, AMIGO2, AMMECR1, AMOTL1, AMOTL2, ANAPC16, ANK1, ANKLE1, ANKRD13B, ANKRD7, ANKS6, ANP32B, ANXA1, AOPEP, AP1S1, AP2M1, AP3S2, APOBEC3G, APOL6,
APP, ARCN1, ARF5, ARHGAP1, ARHGAP22, ARHGAP29, ARHGEF25, ARHGEF28, ARHGEF4, ARHGEF40, ARL10, ARL2, ARL4C, ARMCX4, ARSD, ARSI, ARSJ, ASB13, ASIC1, ASPH, ASPHD1, ASXL1, ATAD5, ATF4, ATIC,
ATN1, ATP1B1, ATP5F1D, ATP5MC2, ATXN1, AXL, AZGP1, AZIN2, B3GAT3, B3GNT5, B4GALNT3, B4GALNT4, B4GALT1, B4GALT2, B4GALT3, B9D1, BACE1, BAG2, BBS2, BCAM, BCAR3, BCAT1, BCCIP, BCKDHA, BCL7B,
BCL9L, BCLAF1, BCR, BEND6, BFSP1, BICD1, BICRAL, BIN1, BIRC2, BLMH, BMAL2, BMERB1, BMF, BMP1, BMP6, BOP1, BORCS5, BPHL, BRD2, BRIP1, BRPF3, BTBD2, BTBD3, BTN3A1, BTN3A2,
BTN3A3, C12orf57, C22orf23, C5orf15, C7orf57, C8orf33, CACNA2D4, CADPS, CALD1, CALHM2, CAMK1D, CAMK2N1, CAMKK1, CARD10, CARD16, CATSPER1, CAV1, CAV2, CBX5, CBX6, CCDC102B, CCDC74A, CCDC77, CCDC91, CCL2,
CCN2, CCNI, CCNJL, CCNT1, CCT7, CCZ1B, CD151, CD163L1, CD276, CD302, CD44, CD74, CD9, CD96, CDC25B, CDC42EP1, CDC42EP3, CDC42EP4, CDC42EP5, CDCA7L, CDH15, CDH2, CDK14, CDK18, CDK6,
CDKL1, CDKN1B, CDKN2AIP, CDKN2B, CELSR3, CEMIP, CEMIP2, CENPH, CENPS-CORT, CENPV, CEP164, CEP57, CERCAM, CFAP263, CFAP68, CFAP97, CFH, CGREF1, CHADL, CHD4, CHEK1, CHLSN, CHRAC1, CHST1, CHST12,
CHST3, CHST7, CIDEB, CIITA, CKB, CLCN4, CLEC1B, CLIP3, CLMB, CLMP, CLU, CMTM3, CMTM7, CMTM8, CNIH3, CNN2, CNN3, CNNM3, CNOT4, CNTNAP3, COA1, COL11A1, COL12A1, COL13A1, COL18A1,
COL22A1, COL5A1, COL5A2, COL6A1, COL6A2, COL8A1, COL9A3, COLEC10, COLEC12, COLGALT1, COMT, COPG2, COPS6, COPS7A, COPZ1, COPZ2, COQ4, COQ8A, CORIN, CPA4, CPNE1, CREB5, CREBL2, CRISPLD2, CRYBG1,
CS, CSF1, CSGALNACT1, CSNK1E, CSNK2A2, CSPG4, CSRNP1, CSRP2, CST3, CSTPP1, CTDSP2, CTHRC1, CTNNAL1, CTNNBIP1, CTPS1, CTSC, CTSF, CUBN, CUEDC1, CUEDC2, CUX1, CWC15, CXorf38, CXXC5, CYB561,
CYB5R2, CYGB, CYP27C1, CYP4V2, CYREN, DAGLA, DBNDD1, DCAF1, DCAF10, DCAF12, DCAKD, DCBLD1, DCP1B, DCPS, DCUN1D5, DDR1, DDR2, DDX47, DEAF1, DENND11, DENND5A, DEPTOR, DESI2, DFFA, DGAT2,
DGCR6L, DHRS3, DIRAS1, DIS3, DISP1, DIXDC1, DKC1, DKK3, DLAT, DLGAP3, DLGAP4, DLX1, DLX5, DLX6, DNAAF5, DNAH9, DNAJC22, DNM1L, DNPEP, DNPH1, DNTTIP1, DNTTIP2, DPAGT1, DPY19L2, DPY19L4,
DPYSL2, DPYSL4, DRD2, DSPP, DTX3, DUSP16, DVL1, DYNC2H1, DYNC2LI1, DYNLT2B, E2F1, E2F7, EBF3, EBPL, ECE1, EEF1AKMT1, EEF1AKMT4, EEF1G, EFNA1, EFNB2, EGFL7, EGFR, EHMT2, EI24, EIF2AK1,
EIF3B, EIF3C, EIF3D, EIF3E, EIF3H, EIF3L, EIF3M, EIF4B, EIF4G1, EIF4H, EIF6, ELP3, EMG1, EMILIN1, EML1, EML2, ENC1, ENTREP3, ENY2, EPB41L1, EPDR1, EPHA2, EPHB3, EPHB4, EPHX1,
EPOP, EPS8, EPS8L2, ERBB2, ERBB3, ERCC6L2, ERGIC1, ERGIC2, ERI3, ERMAP, ERRFI1, ERVMER34-1, ESPN, ESYT1, ETFB, ETNK1, ETV4, ETV6, EVA1A, EWSR1, EXOC4, EXOSC3, F2R, F8, FAHD2A,
FAHD2B, FAM120A, FAM149B1, FAM169A, FAM171A1, FAM216A, FAM234A, FAM3C, FAM43B, FBL, FBLN7, FBN1, FBXL14, FBXL3, FBXO17, FBXW4, FBXW8, FERMT3, FGD4, FGF1, FGF13, FGFR1OP2, FGFR3, FGFRL1, FJX1,
FKBP10, FKBP11, FKBP4, FKBP5, FKBP9, FLNB, FLRT3, FLT1, FLVCR2, FMNL3, FN1, FNDC4, FOSL1, FOXC1, FOXC2, FOXD2, FOXD3, FOXJ2, FOXK1, FOXM1, FOXO3, FOXO3B, FREM2, FRMD3, FSCN1,
FSTL3, FTSJ1, FUBP1, FUOM, FZD2, FZD6, G6PC3, GAA, GAL3ST4, GALNT15, GALP, GAMT, GANAB, GAPDH, GATA6, GATD3, GBP2, GCLC, GDF11, GFPT2, GGPS1, GINS1, GIT1, GJA3, GLB1L2,
GLI2, GLI3, GLIS3, GMNN, GMPR, GNA12, GNAS, GNE, GNG4, GNG7, GNL3, GOLPH3L, GOLT1B, GOSR1, GPANK1, GPAT2, GPAT3, GPC6, GPR15, GPR153, GPR176, GPRC5A, GPSM1, GPT2, GPX4,
GRB10, GRHPR, GSAP, GSTA4, GSTM1, GTF2I, GTF2IRD2B, GTF3C1, GTPBP6, GUSB, H2AC6, H2AX, H6PD, HACD2, HCN2, HDAC1, HDAC3, HDAC5, HDAC7, HDAC9, HDGF, HEBP2, HEG1, HHEX, HIBADH,
HINFP, HIP1, HIVEP3, HLA-B, HLA-DMA, HLA-DMB, HLA-DPA1, HLA-DQB2, HLA-DRA, HLA-DRB3, HLA-E, HMBS, HMGA1, HMGB2, HMGN1, HNRNPA1, HNRNPH3, HNRNPK, HOMER2, HOXB2, HOXB6, HOXB9, HOXC11, HPCAL1, HPDL,
HSD17B8, HTR7, HYI, HYOU1, IARS1, ICA1, ICAM5, ID1, ID3, IDE, IER3, IFFO2, IFI30, IFITM3, IFRD2, IFT172, IFT74, IGF1R, IGF2BP2, IGF2BP3, IGFBP6, IL11, IMPA2, IMPDH1, IMPDH2,
ING4, INPP5J, INTS1, INTS13, INTS8, IPO5, IPO8, IQCJ-SCHIP1, IRAK1, IRAK2, IRF2BP2, ITGA2, ITGA3, ITPA, ITPR2, ITPRIPL1, ITPRIPL2, JADE2, JAG1, JAM3, JMJD8, JPH1, JUN, JUND, JUP,
KAT14, KATNIP, KAZALD1, KBTBD6, KCNE4, KCNG1, KCNMA1, KCNN3, KCNN4, KCTD14, KCTD17, KDELR2, KDM5A, KHDRBS3, KIAA0513, KIAA1217, KIAA1671, KIAA1755, KICS2, KLF5, KLHDC3, KLHL23, KLHL4, KLHL42, KLHL5,
KMT2A, KRABD3, KREMEN1, KRT18, KRT7, KRT8, KRT80, KSR1, KYAT1, KYNU, L3HYPDH, L3MBTL2, LAMA2, LAMB1, LANCL2, LAPTM5, LARP6, LARS1, LDHB, LDLR, LEMD2, LEPROT, LGALS12, LGR4, LHX6,
LIF, LIMCH1, LINGO2, LMBR1, LMCD1, LMNA, LMNB1, LOC102724428, LOC102724560, LOXL2, LOXL3, LOXL4, LPAR3, LPCAT3, LRATD2, LRFN5, LRIG3, LRP5, LRP6, LRRC15, LRRC23, LRRC61, LSM2, LTBP3, LTBP4,
LTBR, LURAP1L, LYRM4, LZTS1, LZTS3, MACROD1, MAFK, MAGEC2, MAGOHB, MALSU1, MAML2, MANEAL, MANSC1, MAP1B, MAP3K13, MAP3K14, MAP4, MB21D2, MCAM, MCCC1, MCCC2, MCF2L, MCM3AP, MCM4, MCM7,
MDH2, MDK, MED17, MED21, MEF2C, MEIS3, MELTF, MEPCE, METTL1, METTL25B, METTL27, METTL2B, MEX3A, MFAP2, MFF, MGAM, MGAM2, MGAT4B, MGP, MICAL2, MICAL3, MICALL1, MICU3, MID1IP1, MLF2,
MLLT11, MLLT3, MLST8, MMP11, MN1, MOK, MORN1, MRE11, MRM2, MRPL13, MRPL37, MRPL51, MRPS18B, MRPS24, MRPS27, MRPS33, MRPS35, MRPS6, MSN, MT1A, MT1E, MTERF3, MTHFD2, MTSS2, MUSK,
MX2, MXD4, MXRA8, MYC, MYCBP2, MYEOV, MYH9, MYL6B, MYLK, MYLK4, MYOF, MYORG, MYPN, NAAA, NACA, NALF1, NAT10, NBPF4, NCAPD2, NCAPD3, NCBP1, NCBP2, NCOA3, NCOR2, NDRG3,
NDUFA9, NDUFV3, NECAB3, NEDD9, NEIL3, NEK9, NELFE, NES, NEXN, NFATC2, NFE2L3, NFIX, NFRKB, NFX1, NFYA, NGFR, NHERF2, NHP2, NID1, NIPAL2, NIPAL3, NIPSNAP1, NKAPD1, NLN, NLRX1,
NME3, NOL4L, NOL6, NOL8, NOM1, NOP2, NPAS1, NPAT, NPEPL1, NPTXR, NQO2, NR0B1, NR1D1, NR1D2, NREP, NRP1, NRSN2, NSMCE1, NSMCE2, NSMF, NT5DC2, NT5E, NT5M, NTHL1, NTN4,
NTNG2, NUB1, NUP153, NUP160, NUP205, OBSL1, OCIAD2, OLIG2, OPN3, OPN4, OPRD1, ORAI2, ORMDL2, OSBP2, OSBPL5, OSBPL6, OXCT1, P2RX5, P2RX6, P3H3, P3H4, PABPC1, PACSIN3, PAFAH1B2, PAK1IP1,
PALS2, PANX2, PAPSS1, PAQR5, PAQR8, PARP12, PARVB, PCBP2, PCDH1, PCDH18, PCDH9, PCED1A, PCK2, PCNT, PCNX2, PCOLCE, PCOLCE2, PCSK6, PDCD4, PDE1C, PDE4A, PDGFB, PDGFRB, PDLIM1, PDLIM2,
PDLIM3, PDLIM4, PDLIM7, PDXK, PEG10, PEX10, PEX5, PEX6, PFDN6, PHB2, PHETA2, PHF20, PHF3, PHGDH, PHKA2, PHLDB1, PIBF1, PIGO, PIGQ, PIGT, PIK3R2, PIM3, PIP5K1C, PKDCC, PKNOX2,
PKP3, PLAG1, PLAGL2, PLAT, PLCE1, PLD3, PLEKHG5, PLEKHN1, PLPP1, PLTP, PLXNB1, PLXNB2, PMAIP1, PMEPA1, PMS2, PODXL, POFUT1, POFUT2, POGLUT3, POLA1, POLR1D, POLR3D, POLR3H, POM121, PORCN,
PPFIBP1, PPIF, PPM1E, PPM1F, PPM1M, PPP1R11, PPP1R35, PPP2R2A, PPT1, PRAF2, PRAG1, PRDX1, PRDX2, PREX1, PRKACB, PRKAG1, PRKCA, PRKDC, PRKG1, PRKX, PRMT2, PRMT6, PROC, PRPF38A, PRPF38B,
PRR5L, PRRC2A, PRSS12, PRSS23, PRSS33, PSIP1, PSMB8, PSMB9, PSME4, PSMF1, PSMG3, PSMG4, PSPH, PTCD2, PTDSS1, PTGES, PTGFR, PTHLH, PTK2, PTK7, PTMS, PTP4A3, PTPRE, PTPRF, PTPRJ,
PTPRK, PTPRZ1, PUS7, PUSL1, PWP2, PYCR1, PYCR3, PYGB, RAB31, RAB7B, RAC2, RACK1, RAD50, RANGAP1, RAPH1, RARG, RASA4, RASIP1, RASL11B, RASSF8, RBM10, RBM20, RBM7, RBMX, RCAN1,
RCC1L, RCN3, RESF1, REXO2, RFT1, RFX5, RGPD1, RGS14, RGS16, RGS17, RGS3, RIDA, RIN1, RIN2, RING1, RITA1, RNF128, RNF13, RNF135, RNF157, RNF216, RNF24, RNF26, RPAP3, RPL12,
RPL13A, RPL14, RPL15, RPL17-C18orf32, RPL23A, RPL26, RPL3, RPL30, RPL32, RPL37, RPL39, RPL4, RPL6, RPL7, RPL8, RPLP1, RPRD2, RPS10, RPS14, RPS17, RPS18, RPS19BP1, RPS2, RPS23, RPS24,
RPS25, RPS4X, RPS6KA1, RRBP1, RRP12, RRP1B, RRS1, RSL24D1, RTL10, RTL5, RUNX2, RWDD2B, RXRA, RXRB, RXYLT1, S100A1, S100A13, S100A2, S100A3, S100A4, SACK1G, SAMD11, SARM1, SBF1, SCAF11,
SCAF4, SCARA3, SCARF2, SCRN1, SCRN2, SCUBE1, SDC1, SDC2, SDC4, SDK1, SEC14L2, SEC14L3, SECISBP2, SEL1L3, SELENOH, SELPLG, SEMA3B, SEMA3C, SEMA6B, SEMA7A, SEPTIN5, SERPINA2, SERPINA5, SERPINB1, SERPINB6,
SERPINE1, SERTAD4, SESN3, SETD7, SEZ6L2, SF3B3, SFPQ, SFRP1, SGCE, SH2D4A, SH3BGRL, SH3D19, SH3GL1, SH3KBP1, SH3PXD2A, SH3RF3, SHB, SHC4, SHISAL1, SHMT1, SHROOM1, SIGMAR1, SIK2, SIK3, SINHCAF,
SKIL, SLC12A8, SLC13A3, SLC14A1, SLC16A1, SLC16A9, SLC17A9, SLC19A1, SLC1A3, SLC22A4, SLC25A10, SLC25A22, SLC25A23, SLC25A37, SLC25A6, SLC26A2, SLC27A4, SLC27A5, SLC29A1, SLC29A2, SLC2A10, SLC33A2, SLC35E2B, SLC35F1, SLC35F2,
SLC35G2, SLC35H1, SLC36A4, SLC37A4, SLC38A2, SLC39A14, SLC39A4, SLC44A5, SLC46A1, SLC48A1, SLC5A3, SLC6A15, SLC6A6, SLC6A9, SLC9A7, SLC9B2, SLFN11, SLPI, SMAD3, SMAD7, SMARCB1, SMARCD3, SMC1B, SMC5, SMIM14,
SMIM19, SMN2, SMOC1, SMOX, SMURF1, SNAI1, SNRNP48, SNRPB, SOAT1, SOD3, SORBS3, SORD, SOX12, SOX2, SOX5, SPA17, SPATA13, SPATA17, SPATC1L, SPECC1L, SPEG, SPESP1, SPINT1, SPOCK1, SPRYD3,
SPTBN2, SRC, SRD5A1, SREBF1, SRFBP1, SRGAP2, SRPK1, SRPK2, SRPRA, SRPX2, SRRM3, SRXN1, SSBP1, SSRP1, ST13, ST20-MTHFS, ST3GAL4, ST6GAL1, STC2, STEAP3, STING1, STK17A, STK38L, STMP1, STOML2,
STON1, STPG1, STT3A, STX1A, SULF2, SUMF2, SUN1, SUN2, SV2A, SYBU, SYNE3, SYNJ2, SYNM, SYNPO, SYPL2, SYTL5, TAB1, TAF4B, TAPBP, TARBP2, TASP1, TATDN1, TBC1D4, TBC1D8, TBX18,
TBX3, TBXA2R, TBXAS1, TCEA3, TCF7L2, TCOF1, TDRD1, TEAD4, TEDC2, TENM3, TENT5B, TET3, TFAP4, TFPI, TFR2, TGFA, TGFB1, TGFBI, TGIF2, TGM2, THADA, THEM4, THNSL1, THOC2, THOC6,
THRA, THYN1, TIAM1, TIMCC, TIPARP, TJP2, TKFC, TKT, TLCD1, TLE3, TLN2, TLR4, TM9SF4, TMC7, TMEM123, TMEM129, TMEM132A, TMEM14C, TMEM154, TMEM171, TMEM178B, TMEM230, TMEM243, TMEM244, TMEM250,
TMEM39B, TMEM43, TMEM47, TMEM59L, TMOD1, TMPRSS5, TMTC2, TNFAIP2, TNFRSF1A, TNFRSF1B, TNK2, TNNC1, TNNT1, TNPO3, TNS3, TOMM34, TOP1MT, TP53, TP53I13, TPBG, TPI1, TPST2, TRABD, TRAF1, TRAM2,
TRAP1, TRAPPC6A, TRERF1, TRIB1, TRIB3, TRIM16, TRIM24, TRIM25, TRIM56, TRIM8, TRIOBP, TRIP6, TRMT2A, TRPM8, TRPS1, TRPV2, TRRAP, TRUB2, TSC22D1, TSEN2, TSKU, TSPAN31, TSPAN5, TSTD2, TTC12,
TTC17, TTC19, TTC3, TTLL12, TUBB2B, TUFT1, TULP3, TWNK, TXN2, TXNDC5, TXNRD2, U2AF1, UACA, UAP1, UBA1, UBA7, UBAC2, UBAP1, UBAP2, UBE2H, UBE2V2, UBL4A, UBR5, UBTF, UCHL3,
UCP2, ULK2, UNC5C, URM1, USP13, USP42, USP5, VAMP5, VARS1, VAX1, VCAN, VEGFC, VGLL4, VIRMA, VMP1, VPS26B, VPS51, VPS52, VSIG10, WBP11, WDR4, WDR45, WDR77, WEE1, WIPF1,
WNK1, WNT10B, WNT7B, WRNIP1, WWC3, WWP2, WWTR1, XBP1, XPO5, XPO6, XRN2, XTBD1, YBEY, YBX3, ZBED6, ZBTB12, ZBTB22, ZBTB44, ZBTB5, ZC3H7B, ZCCHC24, ZCRB1, ZDHHC14, ZDHHC4, ZEB1,
ZFP36L1, ZHX3, ZIC2, ZKSCAN1, ZNF202, ZNF212, ZNF217, ZNF282, ZNF33A, ZNF346, ZNF365, ZNF384, ZNF385A, ZNF391, ZNF398, ZNF521, ZNF618, ZNF639, ZNF740, ZNF76, ZNFX1, ZNG1E, ZP3, ZW10, ZYX

Down-regulated or lower (1613):
CDK11A, PRKAR1A, ZNF503, SNX4, PPP2R5B, DIAPH2, SMARCD2, ARHGAP24, KCNH1, DSG2, MICOS10-NBL1, ZFYVE1, MCUB, MAD1L1, PEPD, CALR, SPRY4, TPCN2, ZNF747, MRPL21, RSF1, MCRIP1, SLC38A1, LUM, KIDINS220,
CPEB2, MXI1, LITAF, HOOK2, MLANA, IRF9, SHTN1, WSB2, NAV2, FZD7, MED15, SLC25A29, MCOLN1, NPLOC4, AP3D1, GPS1, GRN, PRPSAP1, TMEM98, MCOLN3, UGT2B7, ZNF516, FIG4, WSCD1, ENPP1,
ZBTB7B, SRP68, DEXI, SLC6A8, LAMA4, SLC7A4, AAK1, SNCA, LYPD1, IGSF11, RGS12, GPR37, CRK, NIN, TMEM147, PTPN21, E2F8, ARL2BP, KLF6, BCAS3, PPM1H, COX20, PSMB6, MAP4K3, VKORC1,
MYO1D, UNK, VCF1, GIPC1, RNF167, RMC1, ZBTB17, SSBP4, SLC6A17, PYCARD, GPX1, ARPC3, PFKFB2, KPNA2, GLE1, ACD, SPART, TIMM50, ATP8A1, AHSA1, PI15, ATP13A2, RABIF, SNAI2, EFL1,
BHLHE40, ALDOC, PCLO, ZNF614, FSTL5, HELZ, RIOX1, TEX2, SPNS1, IFT81, CSGALNACT2, METTL23, CEP128, CLSPN, DAPK1, SEPTIN9, STXBP5, SLC26A11, B3GLCT, P4HB, KCNN2, OGFRL1, RAB6A, CNPPD1, ABCD1,
CEP170, IGFBP3, CASKIN2, RNF6, COPS8, TNS1, PCBD1, SASH1, DNAJA4, CAPN10, ATG2A, YIF1B, AMZ2, OCA2, TMEM138, C5orf22, SLC49A3, EVI2A, FDFT1, SETBP1, EFCAB14, RRM2, OSTF1, CALM3, TM4SF1,
RBM38, C1D, RASEF, CXXC1, ST8SIA1, VDAC2, SLC27A3, PROS1, AP1S2, MRPL41, PIP4K2A, TRIB2, ACYP1, PSMD5, HES6, TSEN54, ADGRG6, KCTD2, PFN1, ARPC2, BNC2, DKK1, PNKD, PDE10A, GCH1,
PPP1R37, CTNS, GABRB3, VEPH1, ITPK1, SMIM10, ADCY2, ID4, NCLN, SLC25A5, FNIP2, HAPLN3, DCAF7, ZNF35, ATP8B2, LIG4, AK3, SLC24A5, PYGL, ARRDC4, CEP170B, IRS1, SEPHS2, PITPNC1, FCMR,
MAP1LC3B, TAMALIN, RNF10, MORC1, EPS15, ITM2A, SMIM12, RNASEK, PELP1, GASK1B, ARHGEF17, CFAP20DC, CHMP1A, ARFGEF2, COPG1, UBL5, PPP1R15A, MRAS, TEPSIN, GJB1, HOXD8, MICB, ITPRIP, PCDH17, RAD51D,
MCRIP2, NCALD, MVD, ZZEF1, PSMD8, USP48, ANKRD39, CAMK4, HYCC2, PKN1, SIRT2, IGF2R, ARPC5L, DYRK3, RNF31, PRG2, LRRFIP1, AK5, SPACA3, MSANTD3, REPS1, DNER, CAPZB, SERINC5, CEP131,
ATP6V1B2, GALE, POLR2B, SLC67A1, CAPN3, AP2A1, PTPN1, CORO1B, ALX1, HIF1A, RER1, EYA4, CARD14, JMJD6, FDXR, CEP15, NXPH4, NMT1, SDHAF1, TEKTIP1, MYH10, ITSN2, PTPN3, SP140L, SACK1D,
HSD3B7, ITPKB, ACTR1A, PSMB7, LDHC, UBL3, MSANTD3-TMEFF1, INHBA, LLGL2, CDK11B, CA14, BAHCC1, ANAPC7, FERMT2, SLC25A25, CORO1C, DIP2C, HMOX1, FYN, BCL2, KIT, DBI, SYTL4, POLR1D, DNMT1,
VDR, ZNF593, CRTAP, SNX2, KAZN, NPTX2, CORO7-PAM16, NANOS3, SLC45A2, CCDC171, GOLGA4, BMP2K, CADM4, GPR143, POLD3, CYP27A1, CAPN5, FMNL3, BMP4, PCCA, KANK2, YOD1, TAF7, HSPH1, TIMMDC1,
FMN1, VAMP3, ARSG, ANXA5, INSIG2, TRAK2, ACOT7, FBXL12, FAM111A, FAM168A, MGLL, ERP44, PATL1, SNRNP25, CARS2, RELT, RTL8A, KCTD10, LAMP1, RNASE12, MMP24OS, SHANK3, MATN2, ARHGAP45, ARHGAP21,
CCNG2, MAP3K11, DGKQ, BAMBI, NUDT9, GAS1, CLPB, RAB18, FKBP15, KCTD15, PPP1R26, SDSL, FRRS1, E2F2, EGLN1, CINP, FYB1, ZNF585B, PER3, NCAPG, MMP14, MPPED2, CRACD, RRAGD, RB1,
PRKCE, KIFC3, PDE4D, GORASP1, CYFIP2, AGFG1, LOC112694756, GAS2L3, GPR180, SGK1, MFN2, FXYD3, MLIP, ORC6, TBC1D16, EPAS1, GFM1, FBXW5, WBP1L, INVS, RAB5C, TANGO2, MOXD1, TPBGL, CAP1,
EXOC7, ABCG2, LRPAP1, GPD2, SMPD1, ZNF426, APOE, GNA13, MYO5A, CUL4A, CEP55, PCDHGC3, HSPA1A, ACO2, CHMP6, UCK1, CRISPLD1, ISG20, ZNF347, RNF19A, AKT1, BACE2, EIF4A1, GCDH, RAPGEF1,
BDNF, EN1, MTERF4, MGRN1, CTSK, TRIP10, SEC11C, RASA3, PLA2G15, DAB2IP, ZNF772, TRAK1, CA8, MBOAT2, TANC1, KIF16B, RPS6KA5, PPP6R3, SOX8, LRRK2, ERO1A, IRF5, COBLL1, FNDC3A, TCN1,
ZNF888, SLC3A2, HIGD1A, RCBTB2, SCN1B, HHAT, GDPD5, KHSRP, KCTD18, PPP1R3B, CELF2, EPB41L5, LRCH1, WWC1, SLC66A3, IL1RAP, CPT1A, AMMECR1L, NEU3, ATP2A3, OLFM1, PDPK1, FGFR1, SLC47A1, DHDDS,
MYO6, STRN3, C19orf12, MEGF6, GRSF1, EZR, CD99L2, TMEM185B, EMB, RNPEPL1, ACER3, HEATR5A, NIBAN1, LHFPL6, TSPAN14, PIR, CSNK1D, TAX1BP3, CFAP251, RAB32, ADIPOR1, PPIP5K2, TPM1, PLLP, ATOX1,
GDAP1, CTAG2, IGSF3, SNX24, ARMCX2, WDR7, TRIP12, BCL7A, IDI1, ZNF749, RCBTB1, INTS4, TAOK3, DCLK1, SPHK1, SFT2D2, ZNF641, SHFL, FLRT2, CTSL, CYBA, PTPMT1, ZNF528, POMP, IGFN1,
IFI27L2, EPB41L3, DTYMK, KIF1C, BNIP3, S100A11, CLCN5, CCL28, RAB33B, TAX1BP1, GRB2, SERTM2, ACTR10, USP53, LONP2, TMEM94, YIPF1, TLNRD1, TOR4A, KIAA0930, HIRIP3, PSMC5, ADRM1, HSPA2, ACTR2,
NFKBIZ, DCAF5, CPEB1, EIF3G, C3orf70, DNAJB1, TACC3, CTNNA1, APBA2, PDCD6IP, ZBTB40, ANAPC15, MAPKAPK3, MEST, BAX, NRBF2, SORBS1, PCTP, CXCL8, LGALS3BP, CHURC1-FNTB, PRUNE2, SEMA6D, MRPL38, GPRC5B,
ASAH1, AFF3, BAIAP2, TMEM33, ZNF440, GSDME, SOAT1, VPS35L, KCTD12, NEFL, PGM1, MOSPD2, BNIP2, POPDC1, UBB, SLC66A1, TK1, BFAR, RBM3, TDRD3, STXBP1, COA4, PKIB, SERINC1, CRY1,
PAF1, EEPD1, BASP1, TOM1L1, STAT1, KDELR1, RAVER1, PARD6G, STX11, PCDHB16, SH3PXD2B, CPNE8, ID2, TMPO, MOCOS, NAP1L5, SPPL3, MEGF8, SLC5A4, SNAP23, USP54, PIK3C2B, BCL2A1, CTSZ, AIFM2,
FRMD4B, SLC31A1, LNPK, RRP36, CLCN3, C2CD3, ARL8A, ATP5PD, MGST3, DNAJC1, NHERF1, BICC1, UFM1, ARMCX1, ANKRD54, RAB7A, TOX4, SORT1, LGALS3, ARHGEF18, NCEH1, H3-3B, ZNF532, EGLN2, TYR,
STMN1, C17orf58, FAM174C, USP7, CHAMP1, MRC2, EFR3B, ATOSB, ARMCX3, PKMYT1, PLK2, CHST6, TIMM10B, GCNT2, STX3, KRT10, RAB1A, PGBD5, HACL2, ICAM1, PGAM4, ARFGEF3, CYSTM1, GREB1, SECISBP2L,
PAG1, FRMD6, NAPSA, SHROOM2, ABHD6, LRP10, GLMP, SEC16A, CTDP1, SLC38A10, HDAC11, GALNT2, THBS2, MGAT5B, C19orf53, ZFYVE16, USP35, PRRG4, MFSD6, STXBP2, EPHA4, UNC13D, FAM241B, ATP6V1G1, EPG5,
CES1, MORC4, GLUL, MGAT4A, OAS3, CDC42BPB, FBXL7, ARHGAP19, ARAP1, TCHP, ZNF773, AK1, PLAUR, EHD3, MCTP2, ZNF302, NCAPH2, GXYLT1, PLAAT3, CDKN2D, ADAM23, RELL1, ZSCAN23, PPFIBP2, CNTN1,
NUP93, APBB2, ROBO2, CLDN23, ATP6AP1, C14orf132, SLC15A4, PSME3, CDK17, RBMS1, MTMR6, PDZD2, MCTP1, CDKN3, SETDB2, GALNT3, TRAF3IP2, ADAMTS5, MEX3C, SEMA5A, ANXA6, EEIG2, MFSD12, DPM3, SPECC1,
CLCN7, METTL9, HDLBP, SERPINB8, FBXW2, CHL1, DTNA, TES, CYTH1, STARD10, CYB561A3, PGAP6, EFEMP1, PHLDA1, TEX10, TMC6, FUCA2, RTN4RL2, PRADC1, SMC6, VOPP1, PRXL2A, GGA3, FN3KRP, CARHSP1,
EGFL7, OXA1L, PDXDC1, LMF2, PSEN2, VAV3, ARL13B, HSPB8, LRMDA, MON1B, OVCA2, GBGT1, ZNF432, APH1B, OSMR, CIRBP, VMA22, TOLLIP, ARLN, RXRG, STX4, AHNAK2, PTH2R, PLSCR1, ENO2,
BLOC1S3, ZNF254, CAPN1, UVRAG, NHSL3, PSMC4, TNFRSF19, FADD, MOB1B, ZNF703, COG6, TDRD7, TMEM229B, MRPL34, SIRPA, AVPI1, LRRC45, BOK, FXYD5, PIK3CB, KAT2B, PHACTR1, SLF2, SP100, UCN2,
MED12, STAM, DHRS7, MYO1E, YLPM1, BRSK1, GPM6B, ZC2HC1C, SLC16A6, CD63, GUF1, DUSP9, TFRC, GGA2, CTNND2, SERPINB2, RCHY1, SEMA6A, H2AJ, INCENP, SNTB2, TM9SF2, CHCHD10, CHKA, C1orf115,
RHOT1, FOXO1, AKAP8L, PAFAH1B1, ENPP4, SATB1, TENT5A, COX6A1, CDC37, KCP, TCERG1L, FARP2, CPQ, SMCR8, PRAME, EHD4, LYSET, TMEM51, AK4, TTC7B, ARMCX6, SH2B3, ZNF761, ATP10B, GDF15,
FTL, GCA, SUMO2, TTYH3, CLIP1, SLC37A2, PDE7B, SLC35F6, TOM1, AEN, WDR81, CHMP1B, SYNGR2, MRPS7, SAE1, CAVIN4, UPP1, ATP6V1C1, CTNNB1, NUDC, NPC2, VANGL2, COL19A1, DIPK1B, ZNF549,
SYDE1, EXTL2, CD79B, NUP58, MCC, R3HCC1L, SNX30, RPS6KA4, PPP6R1, ZNF219, EEIG1, TSPEAR, HSBP1L1, PCSK9, TFAP2A, XKR8, ATP6V1D, BANP, PLEKHA4, DUSP3, WDFY3, PNLIPRP3, SLC39A6, VEZT, SLC25A38,
TMED10, STAT3, HSD17B1, PLEKHA1, USP32, LRRC3, SH2D5, MOGAT1, SAP30BP, TXNL4A, LPAR1, CNEP1R1, SELENOM, GYS1, ARHGEF5, UQCRC2, RTL8C, CSTB, GALNT12, STAT5A, CABLES2, RNPEP, ACVR1, SSU72, HSPA1B,
TPRG1L, ZC3H13, PLEKHO1, CREG1, AZIN2, TBC1D10A, MTUS1, RNF121, NUMA1, LAMA1, NAGK, ZNF701, LIMA1, MBD1, LIPE, DONSON, RIPOR1, SLC46A3, USF2, IQCE, FARP1, FAT2, TMA7, NAPG, PROSER1,
KLHL36, ABRACL, ATP1A4, GPC1, MRPS2, NRIP3, GLOD4, SCD5, TBC1D2, CTSD, DLGAP1, TAF13, PAAF1, SLC2A6, PRPF8, SVEP1, ALG8, ZNF845, PLEKHO2, RNF144A, GPX8, ZNF331, FAXC, B4GALT4, NUP62,
DAPK3, PLEKHA5, IFI27, NPC1, LRIF1, TMED5, WLS, DNAJC16, PARD3B, GMIP, STOX2, TUBB4B, MDGA2, SLC38A12, SELENOW, RNASET2, CLTB, RNF4, PPCS, TRIM62, CEP70, MAP3K6, SPRING1, RTF2, PTGES2,
ZCCHC14, SKAP2, CFAP61, COMMD4, TUBB4A, RRAGC, SUSD6, DDX24, TUBB2A, SLC25A19, FMNL2, TIMM22, IRX3, DERL2, GLYR1, PRKCH, TCIRG1, MED27, LRRC47, ATF7IP2, ATP6V0C, DPP9, FAHD1, EVC2, HNMT,
VPS8, GSPT2, TCF7L1, MVP, NFATC1, CD68, PPARGC1A, PRXL2B, FMN2, PDE4B, RNASEH1, LPXN, TEX30, PRKD1, SYNJ2BP, ANKFY1, SDHB, NEDD4L, ZNF320, THAP12, TUBB3, ELOVL7, RETREG1, NKD1, ALPK1,
PLCB4, STARD3, RPS6KA2, DOCK7, F8A1, KREMEN2, PALM2AKAP2, ZWINT, FYCO1, FAM178B, ADRA2C, HMG20B, PGAP4, BATF, PLCB1, SLC25A3, DNAJC13, PSMD12, USB1, PIMREG, ATP6V0D2, WIPI1, PIK3R3, TIMP2, PLEKHB2,
ATF5, ECM1, ATP6V0D1, NFYC, RUNX3, POLR1A, ZNF430, FTO, VPS53, NDUFC2, NR4A3, DYNC1I1, VWA1, COL5A3, MFSD11, PLEKHM2, ACSL3, MREG, USO1, EXOSC10, PLXNC1, DDX60L, IFNGR1, TEAD1, HEXIM1,
APOLD1, PDIA5, CLSTN3, ACSF2, STX7, GNG5, IL16, MICAL1, ANKRD44, NEK3, VARS2, TAFA5, KCTD21, ZNF776, OXLD1, NHLRC3, KDM5B, APBB1, SDCBP, MLPH, USP6NL, SPIRE1, PDE8A, TACC1, COX6B1,
PANK4, TSHZ3, DZIP1, RAB43, EMSY, EXTL1, ZEB2, PKP4, PLCG2, DNAJC4, ST6GALNAC2, PPFIA1, NARS2, FUCA1, WDFY1, ARHGDIA, SELENON, ZNF530, ADAM11, GOLGA1, LZTS1, ARMC7, ANKRD9, TOPBP1, DIPK1A,
CCN3, DEPDC7, DAAM2, GNPTAB, LENG1, HEXB, GPR85, XPNPEP1, MAP3K3, PLXNA1, ECHDC1, PM20D1, SACM1L, CTTN, SLC1A4, NBPF3, MUL1, ACBD5, SLC35B1, DPP7, TMEM259, TSPAN15, SIPA1, LONP1, SDC3,
C4orf33, UCHL1, AP2S1, COMMD3-BMI1, HEY2, SHC1, LONRF3, GABRA5, VAT1, SLC16A10, ACOX1, SLAMF9, PROSER2, CIP2A, CREM, TBX2, GPR137B, ZNF134, HMCN1, NDUFA13, NUP210, STX2, GPR158, UTRN, INPP4B,
EIF2AK3, HSP90B1, FAAP100, P4HA2, FN3K, LACTB, BUB1, FBXO42, TFPT, CRIP2, RPL9, GSTO1, NXN, LATS2, BBS5, LAMTOR1, JPT1, ADGRG1, KIAA1549L, ETNPPL, PLEKHM1, SNAPC2, RASD2, CABLES1, HECTD3,
GABRA2, TGFBR2, KBTBD8, DPH1, GATA4, SHCBP1, MYO9B, REXO1, TACO1, COPE, PKN3, APEH, ERP29, PPP1R3D, FAM53B, B3GAT1, AGPAT2, GDE1, SOCS4, RDH13, NARS1, SGO2, ERG28, CCDC85C, SFMBT1,
VPS72, PPP4R1, MECOM, ZNF841, SLC25A48, IGSF8, UGCG, EMC1, STX17, SLC12A2, FBXL6, VPS18, CIB2, DHCR7, WBP2, ILKAP, ZNF28, SLC25A24, KITLG, AARS1, TYMS, ADD1, ZNF45, MMP17, ZNF559,
GRID2, QPCT, SOCS3, MYDGF, GPAT4, LMTK1, BNIP3L, GK, WASHC2C, MTFR1L, CTR9, ABCA5, WFS1, ROCK1, ATP6V0E1, SOCS2, SUMF1, MYO10, PAQR4, ENG, SNX8, RENBP, IFI6, ECHDC3, ZNF439,
TNFRSF14, ARPP21, WDR1, COBL, TMEM168, ANK2, DDIT4L, NAB2, ABHD2, FNDC1, CAPZA1, SYCP2, GRINA, UNC45A, RABL6, TSPYL4, PLEKHG4, ARHGEF35, ABL2, CRELD2, ARHGEF11, CANT1, NHSL1, MARCKS, TPRA1,
CEP135, PLBD2, RAB27A, ZNF266, LYST, TPPP, ITGB1BP1, TPM3, SLC25A39, SBNO2, GLTP, ELOF1, CBX4, SH3BP5, TBX19, PTPRM, IL4R, UBE2D3, MARCHF2, SLC37A1, AP1G1, CALM1, DCT, ZNF518B, DNASE2,
POLR2L, UBE2O, ANGPTL2, GM2A, SLC18B1, MNS1, INPPL1, PPP1R9B, KIF5B, PRKCZ, SUPT5H, ZNF268, MAP2K2, HOXA10, SIN3B, RBPMS, GPR161, STOM, AHCYL1, NDUFA10, SOX6, ZNF654, CLEC16A, RAB6B, TRIM33,
TLE4, SAR1A, DYNC1LI2, SC5D, CTBP2, PNLDC1, HOXB13, PIP4P2, CDK2, COX4I1, ACP5, RIC8A, PTGR1, TMEM45A, TRAPPC6B, NBPF1, TOGARAM1, ZNF317, KDM5D, PIP4K2C, RASSF7, UGT8, TAC4, SPTAN1, EPS8L1,
ACOT2, ITGA7, LAMA5, CHFR, SPCS2, TRPM1, IDH1, DHCR24, NNMT, NEFM, ARPC1B, RNF213, GATAD2A, FAM162A, LRP12, PEBP1, OSTM1, TEN1, MINDY3, ANAPC5, BTG3, TTC28, PGK1, RETSAT, RGMB,
KIF22, U2AF2, SMPDL3A, MMP2, ATP6V1A, HOXA1, LONRF1, NDUFAF8, SH3TC1, PFKFB4, PTGS2, MSMO1, TRADD, SAMD4A, RHOBTB3, STRADA, SUDS3, EMILIN2, TBC1D7, SNPH, SLC43A3, PCDHGA11, RHOJ, ENTHD1, VLDLR,
TRIM51, PMP2, AP5B1, TGFBR3, ITGAE, PAPSS2, TUBB6, IRX2, SEMA4C, SNX10, MMP8, PLSCR4, FTH1, KIF3C, STK17B, GAB2, FBXO32, DOK4, MAD2L1BP, DUSP4, SFTPA2, RDH11, GPNMB, LARGE1, CFDP1,
KCNAB2, ADAM15, DNAJC10, TP53I11, BECN1, STRIP2, SEPTIN11, PIGN, DAB2, DEPDC1, MAP7, LACC1, ARRB1, PRKD3, IL17RA, LTO1, SLC5A8, S100B, FOS, UBA52, BEST1, TWF2, DIS3L2, RAB38, GOLGA3,
TTYH2, STARD4, TRAPPC12, MYL12B, CTSH, OPTN, WASF3, SVIP, GYPC, SANBR, EIF4A3, TESK2, EMP3, TP53INP2, EXOSC6, ZFYVE26, SLC25A11, SHPK, HAUS8, RNLS, TFF3, MMP15, MPV17L2, HS1BP3, AXIN2,
SGK3, UQCRFS1, PITPNM3, DCAF15, RBM42, ALG11, AP1M1, LMAN2, BLOC1S2, GNPDA1, EMP1, ZSWIM8, VAC14, RNF20, CXADR, GRK3, EGFL8, SDF2L1, MMP12, TPM4, COG1, FCRLA, MOAP1, MDH1, BABAM1,
SNN, MAFF, MPG, UAP1L1, CLNS1A, CACNA1E, PDK2, UBALD2, COQ10B, RAB20, ANKS1B, EEA1, RELA, GAK, DICER1, RGPD2, LNX2, PPP1R12C, MERTK, HGS, RAB8A, ZNF525, TIMM17A, BIRC5, CENPL,
HLA-A, GSN, BCL2L12, SLC8B1, MLXIPL, PLEKHA2, SYNRG, TGFBRAP1, TYK2, RFLNB, PLEKHG3, SCYL2, MITF

Gene list: GSE213588 8 V 2 TRAMETINIB HUMAN
Study: GSE213588
